Organism: Homo sapiens
Source: Enrichr library LINCS L1000 Chem Pert
Set type: genes differentially expressed after treatment with a drug or compound
Resource: https://clue.io/

Up-regulated or higher (166):
AASS, ACAA2, ADAM17, AKAP13, ALDH1A2, APOA1, APOBEC3A, APOBEC3B, ARHGAP19, ARHGAP22, ASAP2, ASMTL, ATN1, ATOSB, BBIP1, CACNA1I, CALU, CCL17, CCND1, CD164, CDK10, CEP68, CHD8, CLOCK, COCH,
COPS7B, COPZ1, CTTN, CXCR5, CYP1A2, DIMT1, DKFZP434A062, DLGAP1, DTNA, DTX2, ECEL1, ENSA, EPS8L2, ETV2, FAM234B, GRK6, HACL2, HAVCR1, HAX1, HBB, HNRNPA3, HSPG2, HTR2C, HTR3A, HUNK,
HUS1, ID3, ID4, IDH3A, IDH3G, IER3IP1, IFNA14, IFNW1, IFT122, IGF1R, IGF2R, IGFALS, IL17RC, IMPG1, IQCH, ISG20L2, ITCH, ITGA2B, ITGBL1, KAT8, KCNA3, KCND3, KDM4A, KIRREL1, KLHL20,
KRT19P2, KRT31, KRT5, L1CAM, LAIR2, LAMP2, LDLRAP1, LILRB3, LIMK2, LOC145678, LOX, LRP3, MAP2K2, MAP4K5, MAPRE3, MEIS3P1, MIA2, MIS18A, MPP3, MSX1, MT1G, MTCL1, MTMR7, MVB12B, NBR1,
NCK1, NCR3, NEU2, NOS2, NOX4, NPAS1, NPAS2, NPHS1, NPR2, NPR3, NRP1, NTRK2, NTRK3, OGT, OPRPN, P2RY14, P2RY2, PAH, PATJ, PBX1, PKP3, PLCE1, PLEKHH3, PLPBP, PMEPA1,
PNOC, POU3F2, PPFIBP2, PPIA, PPP1R9A, PPP6R1, PRAMEF11, PRDM5, PRKCI, PRPF18, PTMA, PTPRO, PYY, RAB3GAP2, RADX, RBCK1, RENBP, RPS16, RTN3, SCYL3, SHTN1, SNHG20, SOX4, SULT1E1, SYNRG,
TAF1D, TAFAZZIN, TALDO1, TANC2, TBC1D1, TBX10, TCP10L, TDRD3, TEAD3, TF, TGM1, TGM2, TMEM62, ULK2, ZBTB24, ZFAND5

Down-regulated or lower (151):
FAM13A, CDV3, ANXA11, ALDOC, ARRB2, CYP20A1, USP14, DNAJA3, EEF1D, FFAR3, FOS, CA12, TIMP2, PVRIG, ASB1, CCL5, ATP2C1, MNAT1, CEP83, ABO, ATP2A3, AKAP13, PHGDH, CD3G, CCHCR1,
DNAI2, HCG4, TMCO1, CEP112, ACRV1, DCBLD2, PAK6, CFLAR, ARIH2, PSMD2, CAPRIN1, HEBP1, TFDP1, FBRS, CASP3, MYL9, FGFR2, ARID5B, CNTLN, RAB3GAP1, NUSAP1, HAND2, DAXX, CNOT4, GPD2,
ELF5, CDC25B, DUS2, ELK4, HIKESHI, FBXO11, HTR3B, NUP93, EZH1, AMZ2, BSPRY, BABAM2, ARHGAP28, DENND3, CRY1, IQGAP1, ACTG1, OXA1L, ADAM10, CALCRL, KLHL21, DNAJC4, ACTC1, GNPDA1, PGRMC1,
GGTLC2, ESRRA, CDH16, DHRS2, CHD3, FBXW7, DSP, NALF2, ERAP1, CENPN, SGCB, HEG1, HROB, ANXA5, ESS2, ATP6V1D, ATXN7L1, JADE2, BLK, CA7, LINC01558, FAM186A, ASMT, ZNF586, PSMC6,
CIAO3, EID1, C2CD2, CD4, BTG3, ADGRG3, TMEM97, DPYD, EXOSC2, GNPAT, ARHGAP25, CHMP6, EHMT1, CAT, RHOV, CDK9, ATG9A, GFER, DEGS1, CENPM, ANKRD36BP2, ENO1, ANKRD55, EML3, ACTB,
ARG2, HGFAC, TNFRSF21, POP4, ELAVL1, STAT5B, FUBP1, CEP135, JMJD6, NNT, HADHB, SLC25A14, DDX19A, APBB2, CSTF2T, HLTF, CASP2, PRB1, ARAP2, ASPN, CREB3L1, CD86, GPRC5B, EGR4, CALML5,
BTC

Gene set: CPC014 MCF7 24H-ei-293-10.0
